Gene set: CRCGN008_HEPG2_24H:I20
Species: Homo sapiens
Database: Harmonizome dataset Carcinogenome Chemical Perturbation Carcinogenicity Signatures
Description: felbamate 10.07 um perturbation at 24 h in HEPG2 (Carcinogenome)
Set type: small molecule perturbation
Association: gene-small molecule perturbation associations by differential expression of gene following small molecule perturbation
Measurement: gene expression by L1000 assay

Increased expression (59):
ABCC5, CYCS, HLA-DMA, RPL39L, LAGE3, NR1H2, ALDOC, ADRB2, E2F2, MAMLD1, CLPX, HOXA10, MLLT11, GNAI1, NOL3, CDCA4, PAF1, PMM2, SHC1, EVL, HEBP1, APBB2, TIAM1, BTK, STXBP2,
WDTC1, PTK2, GPATCH8, KIF20A, ZNF589, EPHA3, SFTPB, ALOX12, HOXA11, TXNL4B, CORO1A, GLO1, NPDC1, AHR, MRPS10, HSD17B3, CAMK1D, FBXO34, ZBTB5, GDPD2, COL11A2, ARPC5, SINHCAF, PPP1R11, ZNF492,
ZC3H3, IKZF1, DLK2, GMPPA, CASP10, VAMP7, CRADD, BCAS3, NOC4L

Decreased expression (40):
OXA1L, DSG2, INPP1, SLC35F2, TSPAN4, CNDP2, LDHD, DHRS7, CCNB2, RPS5, NRIP1, PSMD2, MAPK13, CRK, REEP5, MTA1, TXNRD1, GLOD4, TOR1A, NVL, LSM5, CD58, FIS1, DDX3Y, ZNF586,
BAZ1A, FBXO3, CLNS1A, FOS, ETHE1, SERPING1, AZGP1, RWDD1, EVA1B, LRPAP1, TMEM87A, GTF2H1, CSNK1G3, RAB26, PEX13
